Organism: Homo sapiens
Source: DSigDB
Evidence: expression signature from Connectivity Map microarrays

Down in PC3 cells (622):
ABCF2, ACADVL, ACP1, ACTB, ACTG1, ACTN1, ACTR1A, ACTR5, ADAM15, ADAT1, ADISSP, AGA, AK1, AK2, AKAP8L, AKIP1, AKT1, ANAPC5, AP1S1, AP2M1, AP2S1, APLP2, APRT, ARAF, ARF1,
ARF3, ARID1A, ARIH2, ARL6IP4, ARPC1A, ASF1B, ATG7, ATIC, ATM, ATP6AP1, ATP6V0C, ATP6V0D1, ATP6V1A, ATP6V1F, ATP6V1G2-DDX39B, B2M, B3GAT3, BAG1, BANF1, BBLN, BCAP31, BCL2L1, BCL7B, BHLHE40, BIRC5,
BNIP1, BRD2, BRMS1, BSCL2, BSG, BTG1, CALCOCO2, CALR, CALU, CAMK2G, CAPZB, CARHSP1, CASP2, CAT, CCDC22, CCDC85B, CCN1, CCNE2, CCT2, CD59, CD9, CDC25B, CDC27, CDC37, CDC5L,
CDCA3, CDK16, CDK2, CDK2AP2, CDK4, CDK5RAP3, CENPI, CFAP20, CHMP1B, CHURC1-FNTB, CIZ1, CLDN4, CLINT1, CLPP, CLPTM1, CLTA, CLTB, CLU, CNPY2, COA1, COL6A1, COL6A2, COMMD10, COMMD4, COMMD9,
COPA, COPE, COPS6, COPS7A, COX6B1, COX8A, CRIP2, CSNK2A1, CST3, CSTB, CSTF1, CTBP1, CTSA, CTTN, CYB561D2, CYB5B, CYREN, DBI, DCAF16, DCTN1, DCXR, DDA1, DDAH2, DDOST, DDT,
DDX17, DDX39B, DDX3X, DDX56, DHPS, DHRS2, DHRS7B, DHX9, DIMT1, DNASE2, DPH1, DRAP1, DYNLRB1, EEF1A2, EEF1D, EFCAB14, EIF2S3, EIF3B, EIF4A1, EIF4G1, EIF5A, EIF6, ELOVL1, EMP3, ENO1,
EPHX1, ERG28, ERI3, ESD, EXOC5, EXOSC2, EXOSC4, FARSA, FASTKD4, FCF1, FEN1, FH, FKBP1A, FKBP4, FLNA, FLOT1, FNTB, FOSL1, FTH1, FTL, FTSJ1, FUS, G6PC3, GADD45GIP1, GALNT2,
GANAB, GAPDH, GCHFR, GDAP1, GDE1, GDI2, GEMIN2, GET3, GINS4, GLE1, GLRX3, GLUL, GMPR2, GNB2, GNL3L, GNS, GPI, GPS1, GPX1, GPX4, GRINA, GRN, GSTM4, GSTP1, GTF2H4,
GYS1, H2AC18, H2AC19, H2AX, H2BC12L, H3-3A, H3-3B, H4C1, H4C11, H4C12, H4C13, H4C14, H4C15, H4C16, H4C2, H4C3, H4C4, H4C5, H4C6, H4C8, H4C9, HADHA, HAUS7, HES1, HGS,
HLA-B, HLA-E, HLA-G, HMG20B, HMGA1, HNRNPC, HNRNPUL2-BSCL2, HPCAL1, HSP90AB1, HSPA1A, HSPA1B, HSPA8, HSPB1, HYPK, ID1, IDH3B, IDH3G, IFITM2, IFITM3, IFT27, IGFBP4, IGFBP6, ILF2, IMP3, IMP4,
ISCA1, JPT1, KDELR1, KLC1, KLHDC3, KRT19, KRT7, KRT8, LAMP1, LAMTOR2, LDLR, LINC00273, LSM2, LSM4, LSM7, LY6E, M6PR, MACF1, MAGOH, MAP2K2, MAP3K7, MAPK1, MARS1, MAT2A, MBTPS2,
MCM3, MCM4, MCM7, MCOLN1, MCRS1, MDK, MED6, MED8, MET, METTL13, MFN2, MGAT4B, MGST3, MIF, MIR1282, MIR3620, MIR4691, MIR4738, MIR4745, MKI67, MPDU1, MPV17, MPZL1, MRPL11, MRPL23,
MRPL34, MRPS11, MRPS12, MRPS14, MRPS15, MRPS16, MRPS18B, MSRB2, MT1HL1, MT1X, MT2A, MTMR1, MYG1, MYOF, NABP2, NAPA, NASP, NBPF10, NBPF11, NBPF12, NBPF14, NBPF15, NBPF7P, NBPF8, NBPF9,
NDUFA1, NDUFA10, NDUFA13, NDUFB11, NDUFB7, NDUFB8, NDUFS3, NDUFS7, NDUFS8, NDUFV1, NEDD8, NELFCD, NEMP1, NFYC, NGDN, NIPSNAP1, NONO, NOP10, NOP16, NOSIP, NPC2, NQO1, NRBP1, NSD2, NT5DC2,
NUCB1, NUDC, NUDT2, NUDT21, NUP62, OAZ1, OAZ2, OGDH, OS9, OTUB1, OVCA2, OXA1L, P2RX4, PARP2, PARVB, PAWR, PCSK1N, PDCD5, PDLIM5, PDXK, PEBP1, PEF1, PEG10, PFDN5, PFN1,
PGD, PGRMC1, PHB1, PHLDA1, PI3, PIH1D1, PKM, PLAU, PLAUR, PLEC, PLK1, PLP2, PMVK, PNPLA6, POLD2, POLR1C, POLR2C, POLR2E, POLR2F, POLR2I, POLR2J, POLR2J2, POLR2J3, POLR2J4, POLR2L,
POLR3K, PPARG, PPIE, PPIF, PPM1G, PPP1CA, PPP2R1A, PPP2R1B, PPP2R5D, PQBP1, PRKCSH, PRKDC, PRMT1, PRMT5, PRPF31, PRPF4, PRPF6, PRSS2, PRSS3, PSAP, PSEN1, PSENEN, PSMA1, PSMB3, PSMB5,
PSMB6, PSMC3, PSMD13, PSMD3, PSMD8, PSME2, PSME3, PTBP1, PTMS, PWARSN, PXN, QTRT1, RABAC1, RAC2, RACK1, RAD23A, RANGAP1, RBBP4, RBFOX2, RBM23, RBM5, RBX1, RER1, RFC5, RHOC,
RNASEH2A, RNF114, RPA1, RPL10, RPL11, RPL13, RPL13A, RPL13AP5, RPL13AP6, RPL18, RPL29, RPLP2, RPP14, RPS6, RPS7, RPS9, RRAS2, RRM1, RRP9, S100A11, S100A11P1, S100A13, S100A4, S100A6, SAE1,
SCNM1, SEC23A, SEC24C, SEL1L, SELENOT, SELENOW, SENP2, SENP3-EIF4A1, SERF2, SERPINB6, SERPIND1, SERPINH1, SF3B5, SFN, SH3BGRL3, SHC1, SHMT2, SIVA1, SKP2, SLC16A3, SLC25A11, SLC29A1, SLC52A2, SLC61A1, SLIRP,
SLPI, SMAD3, SMARCA4, SMTN, SNAP23, SNORA48, SNORA52, SNORA5B, SNORA67, SNORA70, SNORD10, SNORD107, SNORD14C, SNORD14D, SNORD32A, SNORD33, SNORD34, SNORD35A, SNORD68, SNORD84, SNORD95, SNORD96A, SNRNP40, SNRPC, SNRPN,
SNURF, SNW1, SNX1, SNX17, SOD1, SPATS2L, SPINT1, SPOP, SPTAN1, SRC, SRGN, SRSF1, SS18, SSR2, STIP1, SUMO2, SUMO3, SYNGR2, TAF12, TAF9B, TAGLN2, TBCB, TECR, TIMM23, TIMM23B,
TKT, TM9SF4, TMBIM6, TMED2, TMEM109, TMEM11, TMEM147, TMEM183A, TMEM183BP, TMEM222, TMEM230, TMX1, TMX2, TNFAIP8L2-SCNM1, TOMM34, TPD52L2, TPI1, TPM1, TPX2, TRAPPC2L, TRAPPC3, TRBC1, TREX2, TRIM28, TRMT1,
TRRAP, TSN, TSPAN1, TSPAN4, TSPO, TSR1, TUBB, TUBB3, TUBB4B, TUSC2, TXN2, TXNIP, UBA1, UBAP2L, UBE2C, UBE2G2, UBE2L3, UBE2M, UBE2N, UBE4B, UBTF, UPK3BL1, UQCR10, UQCRC1, UQCRC2,
UQCRFS1, UROD, USP10, USP21, UXT, VDAC3, VKORC1, WBP11, WDR74, WIPI1, XPNPEP1, XPO7, YBX1, YIPF5, YKT6, YWHAE, YWHAZ, ZFPL1, ZFTRAF1, ZNF593, ZNHIT1, ZYX

Up in PC3 cells (175):
ABCC10, ACAP2, AKT3, ALDH6A1, ALMS1, ANKRA2, ANKRD12, APLP2, ARMC8, ATF2, ATP2C1, ATP6V0E1, ATP9B, BLTP3B, CALM1, CARMIL1, CCNT2, CCPG1, CDKN1B, CDKN1C, CEACAM6, CEMIP, CEP76, CHRM3, CLGN,
COX11, COX5B, CTBS, CTTN, CUL2, CXADR, DMAC2L, DNAAF4-CCPG1, DNAJC12, DSC2, EBP, EEF1D, EEF1E1, EIF4B, EIF5B, ENO1, EPS15L1, ERAP1, ETNK1, EZR, FBXO11, FGF13, FGFR2, GADD45GIP1, GCFC2,
GGCX, GK, GPR137B, GRSF1, GUK1, H2AX, H3-3A, HMGCR, HNRNPD, HOXA1, HS3ST3A1, HSP90B1, HUS1, ID2, ID2B, IDS, IER3IP1, IK, INSIG1, ITPR2, KCNAB1, KDELR3, KDM6A, LOC100129518, LRBA,
MAGT1, MANSC1, MARCKS, MCL1, MCM9, MED6, MMP1, MRPL52, MSANTD3-TMEFF1, MTAP, NAA35, NCKAP1, NECTIN3, NFIB, NMT2, NOP14-AS1, NPEPPS, NUCKS1, OAZ3, PAPOLA, PBXIP1, PDGFA, PDZD8, PEX7, PGK1,
PI4K2A, PICALM, PLA2G4A, PLAGL1, PLPP1, PMCH, PPM1B, PRKD1, PRRC2C, PTGER4, PTHLH, RAB2A, RAD51AP1, RAP1GAP2, RC3H2, RESF1, RGL1, RHEB, RPL14, RPL27A, RPL37A, RPL38, RPLP2, RPS10, RPS11,
SAP30, SAT1, SAXO6, SEC24A, SH3BP2, SKI, SLC27A2, SLC3A1, SMARCA2, SNRPE, SNX16, SOD2, SPAG16, SRD5A1, STC1, STYK1, TACC2, TANK, TAX1BP1, TBL1X, TCF3, TCF4, TFG, TFPI, TFPI2,
TM2D1, TMCC1, TMCO6, TMED7, TMED7-TICAM2, TMEFF1, TMF1, TMT1A, TRAM1, TRIM9, TRMT1L, TXN, UBE2I, UBE3B, UTP25, WIPI1, XK, YIPF4, ZMYM2, ZNF107, ZNF112, ZNF184, ZNF432, ZNF623, ZNF814

Compound: ambroxol
